Immortalized Breast Luminal Enriched GSE108541 6
Homo sapiens, Enrichr library RNAseq Automatic GEO Signatures Human

Study: GSE108541
Set type: genes differentially expressed between conditions of a GEO RNA-seq study

Up-regulated or higher (250):
RMND5A, CMTM6, NRIP1, RFX5, TMEM165, ARFIP1, PROM2, DNAJB1, ZNF256, UBE2K, PRKCZ, RAB22A, RHBDL2, RNLS, CASP6, BTBD10, DNAJC5, GATA3, SESN2, RNF144B, SYNGR2, TMEM64, HOMEZ, ST6GAL1, UBE2H,
ANXA1, TRIM22, TMCC1, FOXC1, HPS5, CHMP1B, SAA1, HIGD1A, CCND2, SLC9A7, MTMR1, TMBIM1, TPD52, PSME4, ZNF790, SLPI, ATP1B1, ZNF347, TINAGL1, SLC43A2, ZMAT3, PERP, SUMF1, ZNF320, RNF145,
TUBA1A, ZNF502, ARL8B, ELMOD2, CDR2L, SLC30A9, OPTN, LCN2, JUP, MYO6, LYN, PDLIM5, MFSD6, TOR1AIP2, RPRD1A, LIMK2, SCP2, C1orf116, ZNF677, ADD1, WSB2, ADGRG1, ZDHHC4, SEL1L3, ZFP28,
IL17RD, ITGA2, ABLIM1, LARP4B, ABI1, OSBPL2, ESRP2, DHRS7, DAAM1, LITAF, KAZN, CCDC120, MLH3, SACK1H, RAB18, MALL, RNF11, MACROH2A2, CAPN1, MT-ND1, KIAA0040, CDS2, ZNF558, F11R, MPZL3,
MDM2, PCDH1, ACOX1, BACE2, MYO1D, CYB561, TACSTD2, ARHGEF37, ZNF506, EAF1, CD9, TMEM62, SAA2, SPINT1, CMTM4, NPEPL1, ZNF561, ESRP1, CYBA, VPS4B, KLF6, GALNT3, CHMP4C, ZSCAN18, KIF1C,
DHRS3, TSPYL1, TGFA, EXTL3, TMEM63B, SORT1, ITGB6, GPRC5A, CDC42SE1, LRBA, SLC20A2, ST14, MICALL1, PARVB, SPINT2, TSPYL5, ZNF365, CASP3, CDKN1A, ALDH1A3, DSC2, INAVA, ZDHHC9, SLC16A4, SOX9,
AP1M2, SMO, TIGAR, CDK2AP1, CDK6, SVIP, HOOK1, ANKRD6, PTPN3, CDC42SE2, TC2N, ZNF415, MISP, PTK2, PAPSS1, TM9SF2, FAM171A1, MMP7, ZNF626, KRT6B, MFSD1, GFOD1, ARL8A, KLHL18, ZNF302,
ZNF354C, C1orf210, EPB41, BCR, MARCKSL1, MAP7, ELMO3, SPRING1, CLIP4, STIM1, CD24, PMEPA1, MARVELD2, TCEAL8, GPR87, TBC1D14, GAK, VAT1, RAB11A, SERPINA3, ZNF649, GPRC5C, GRAMD2B, PARP8, RSU1,
CDH3, YME1L1, STAC, ABRACL, DDR1, BMPR2, UBAP1, TDRD7, TMEM33, ANXA3, LPCAT2, MTRNR2L12, AKIRIN1, DAB2IP, CAST, NDFIP1, PARD3, LSR, KLK6, EHF, ADGRL2, BHLHE41, ENC1, KIF5B, PSEN1,
SPATA18, RAB25, FGF23, PATJ, EEIG1, PAFAH1B2, IGFBP3, GDI2, KDF1, BOK, SPTLC2, ZNF829, PCBD1, POMT1, BTBD9, KLK5, CDH1, LETM1, CDC50B, TES, EPB41L4A, FZD3, PITRM1, PLXDC2, CAMSAP3

Down-regulated or lower (249):
KRI1, ST3GAL3, CDCA8, ACKR1, GPR4, LCAT, SEPTIN4, PECAM1, AC093838.4, INSIG1, STAC2, APOC3, KIF22, OSER1, AC138969.4, DRP2, TRIM52, DDIT3, RECQL4, RTN4RL2, RASA3, GNAO1, CADM3, CDCA7L, TSC22D3,
WDR62, PSMC3IP, TMPRSS15, NRGN, CH17-5A7.1, POM121L9P, PRR3, CCNL2, PENK, PRIM1, PABPC1L, TWIST1, APOC1, QPCTL, ELANE, BRD8, GCAT, SCG5, SLITRK5, VGF, ENPP1, IP6K3, CSAD, TTLL3, GNB3,
TMEM163, ADRA1D, ING5, ENOX1, FLVCR2, TADA2A, NPIPA1, CROCCP2, WDR90, PLA2G2A, MAP3K14, ARHGEF39, MAMDC4, SYT9, FAM216A, TUBG2, RSRP1, SPDL1, EME1, LUM, MRNIP, AC008132.13, CEP152, AHRR, PPARG,
TIPE1, TONSL, DNAJC22, HMGB2, CDT1, AC226119.4, CHST1, PRPF19, POLD1, MSH5, DOCK10, ICAM5, TMEM26, AGAP9, LOXL1, MCM8, PHF19, EPOR, PIF1, NAT16, AR, CHN1, DENND2A, CDC25C, RTN1,
KIF18B, ORC6, TNS2, RSAD1, RNF112, CCDC102B, CDK15, ITGA10, SLC68A1, PCSK9, ACD, CCHCR1, TDO2, TOX2, SRGN, FRMPD4, MPP1, PCLAF, ADAMTS16, GLIS1, KIF15, WASH3P, CCNF, C10orf90, STAG3L5P,
PKD1P6, COL13A1, HSF4, ZWINT, ZNF692, ADSS1, TRAIP, CPZ, CUX2, RP1-152L7.5, DSEL, TM4SF19, EML1, CELSR3, KCND1, TEX14, PCED1A, FBF1, RTL3, UBE2T, MIS18A, SNAP25, CCDC57, OIP5, C21orf58,
CDCA3, ENPP2, NUF2, CHRM2, SEC31B, LIX1L, RBBP7, PTX3, SH3RF3, FOXG1, VCAM1, FHL1, CNTROB, ARL6IP6, ATG16L2, CYP4F22, PPFIA4, TRAC, HAUS5, NBPF9, AGTR1, ODF2, TLX2, IGF2BP1, EVI2A,
GPR162, SERPIND1, E2F4, RTEL1-TNFRSF6B, AC004381.6, QTGAL, FOXA2, CCDC190, CPM, CUTC, TMEM39B, OLFML2B, DSN1, FMN2, PTGIR, CPA3, MUTYH, HJURP, HYLS1, AHSA2P, NXF1, ZCCHC24, GPR84, PTGFR, SP140,
MMS19, FOXF1, PLEKHG4, AMH, PI4KAP1, LAG3, TMEM145, ARHGAP33, ECSCR, RBM5, PDE2A, PILRB, HEY1, AGAP6, GOLGA8A, C1QL1, AMPH, DPT, PLP1, MCM4, SLC43A1, TMEFF2, LHX1, CHTF18, DBF4B,
EFHC1, NTRK1, TERT, ACSM5, TMEM97, SLC7A2, ERLIN1, MEPCE, RFC4, CMKLR1, CEMIP, HIRIP3, TMCO6, FHOD1, CHAF1A, TAF1C, TIE1, SCG2, MATCAP1, RGS7, RPLP0P2, LRIG1, FOXL1, SEMA6B
